Organism: Homo sapiens
Source: Harmonizome dataset Carcinogenome Chemical Perturbation Carcinogenicity Signatures
Set type: small molecule perturbation
Association: gene-small molecule perturbation associations by differential expression of gene following small molecule perturbation
Measurement: gene expression by L1000 assay

Increased expression (45):
UBQLN2 MNAT1 CHMP6 MYLK LCN2 CXCL2 E2F2 ST3GAL5 PPP1R13B HOXA10 GPER1 ABHD6 KLHL9 PRR15L DYNLT3 TIAM1 RXYLT1 ADO H2BC21 JADE2 COQ8A ADAT1 CHN1 CCNA1 ZNF232
TUBA3E HLA-DRA UQCRQ NSDHL NFKBIA NMU ANO1 PSMB8 CYB561 VAC14 PFN2 CYP2E1 FCHO1 MAGEA6 CCNF BPHL MEST SMIM10L1 DDIT4 THNSL2

Decreased expression (32):
MRPS2, LDHD, CCNB2, CASP7, PPP2R3C, ADI1, SLC7A5, IARS2, KDM3A, HSPB1, TRIB3, CHMP4B, HSD17B11, NGRN, CD320, TARBP1, PCNA, YME1L1, PAEP, MAPK13, PDZD2, ACLY, RABL6, FABP5, ITGB1BP1,
IFRD1, RNF103-CHMP3, STXBP1, ACTL6A, HLA-DMA, EIF5, RGS20

Gene set: CRCGN011_HEPG2_24H:F22
prednisolone 4.95 um perturbation at 24 h in HEPG2 (Carcinogenome)
